LJP007 HEPG2 24H-idelalisib-1.11
Homo sapiens, Enrichr library LINCS L1000 Chem Pert

Set type: genes differentially expressed after treatment with a drug or compound
Resource: https://clue.io/

Up-regulated or higher (64):
- GCH1 (GTP cyclohydrolase 1)
- MUC5B (mucin 5B, oligomeric mucus/gel-forming)
- RETREG1 (reticulophagy regulator 1)
- FKBP14 (FKBP prolyl isomerase 14)
- UGT2B28 (UDP glucuronosyltransferase family 2 member B28)
- DDX17 (DEAD-box helicase 17)
- ENPP2 (ectonucleotide pyrophosphatase/phosphodiesterase 2)
- COL3A1 (collagen type III alpha 1 chain)
- CCL2 (C-C motif chemokine ligand 2)
- CA12 (carbonic anhydrase 12)
- PLA2G2A (phospholipase A2 group IIA)
- MMP13 (matrix metallopeptidase 13)
- RAB40B (RAB40B, member RAS oncogene family)
- CXCL1 (C-X-C motif chemokine ligand 1)
- TWIST1 (twist family bHLH transcription factor 1)
- IL6 (interleukin 6)
- NEFM (neurofilament medium chain)
- HOXC6 (homeobox C6)
- PI3 (peptidase inhibitor 3)
- IL1R2 (interleukin 1 receptor type 2)
- NRG1 (neuregulin 1)
- PAN2 (poly(A) specific ribonuclease subunit PAN2)
- SRGN (serglycin)
- IMPA2 (inositol monophosphatase 2)
- DDC (dopa decarboxylase)
- TCN1 (transcobalamin 1)
- TNFAIP6 (TNF alpha induced protein 6)
- RCAN1 (regulator of calcineurin 1)
- LTF (lactotransferrin)
- RGS2 (regulator of G protein signaling 2)
- DDX3Y (DEAD-box helicase 3 Y-linked)
- CHI3L1 (chitinase 3 like 1)
- NNMT (nicotinamide N-methyltransferase)
- LGALS8 (galectin 8)
- SCYL3 (SCY1 like pseudokinase 3)
- TNC (tenascin C)
- E2F2 (E2F transcription factor 2)
- PROM1 (prominin 1)
- WFDC2 (WAP four-disulfide core domain 2)
- STC1 (stanniocalcin 1)
- SERPINB9 (serpin family B member 9)
- LY75 (lymphocyte antigen 75)
- CAPN1 (calpain 1)
- VSNL1 (visinin like 1)
- KDM5D (lysine demethylase 5D)
- EGFL6 (EGF like domain multiple 6)
- EIF1AY (eukaryotic translation initiation factor 1A Y-linked)
- IGFBP4 (insulin like growth factor binding protein 4)
- EML3 (EMAP like 3)
- AKR1C1 (aldo-keto reductase family 1 member C1)
- CXCL14 (C-X-C motif chemokine ligand 14)
- ALDH2 (aldehyde dehydrogenase 2 family member)
- CXCL8 (C-X-C motif chemokine ligand 8)
- KLHL21 (kelch like family member 21)
- KYNU (kynureninase)
- TFAP2B (transcription factor AP-2 beta)
- LPAR1 (lysophosphatidic acid receptor 1)
- PCOLCE (procollagen C-endopeptidase enhancer)
- TMT1A (thiol methyltransferase 1A)
- FMO1 (flavin containing dimethylaniline monoxygenase 1)
- RARRES1 (retinoic acid receptor responder 1)
- CDKN1C (cyclin dependent kinase inhibitor 1C)
- VCAM1 (vascular cell adhesion molecule 1)
- ZBTB18 (zinc finger and BTB domain containing 18)

Down-regulated or lower (39):
- CD44 (CD44 molecule (IN blood group))
- EIF5 (eukaryotic translation initiation factor 5)
- MYH10 (myosin heavy chain 10)
- TUBA1A (tubulin alpha 1a)
- PBX3 (PBX homeobox 3)
- DKK3 (dickkopf Wnt signaling pathway inhibitor 3)
- CADM1 (cell adhesion molecule 1)
- FEZ1 (fasciculation and elongation protein zeta 1)
- DOCK4 (dedicator of cytokinesis 4)
- CAST (calpastatin)
- PALLD (palladin, cytoskeletal associated protein)
- MRPL13 (mitochondrial ribosomal protein L13)
- OSBPL8 (oxysterol binding protein like 8)
- IGHM (immunoglobulin heavy constant mu)
- LMO3 (LIM domain only 3)
- FRZB (frizzled related protein)
- ANXA1 (annexin A1)
- C1QA (complement C1q A chain)
- TMSB15A (thymosin beta 15A)
- ASPH (aspartate beta-hydroxylase)
- GUSBP11 (GUSB pseudogene 11)
- LAMP1 (lysosome associated membrane protein 1)
- INSM1 (INSM transcriptional repressor 1)
- MN1 (MN1 proto-oncogene, transcriptional regulator)
- TIMP1 (TIMP metallopeptidase inhibitor 1)
- DHRS2 (dehydrogenase/reductase 2)
- VWF (von Willebrand factor)
- GPM6A (glycoprotein M6A)
- TUBB2A (tubulin beta 2A class IIa)
- LGALS1 (galectin 1)
- ASAP2 (ArfGAP with SH3 domain, ankyrin repeat and PH domain 2)
- ROBO1 (roundabout guidance receptor 1)
- XIST (X inactive specific transcript)
- TF (transferrin)
- CRK (CRK proto-oncogene, adaptor protein)
- RB1CC1 (RB1 inducible coiled-coil 1)
- CXADR (CXADR cell adhesion molecule)
- PHLDA1 (pleckstrin homology like domain family A member 1)
- SDC4 (syndecan 4)
